Dorzolamide (hydrochloride)_hTERT-HPNE
Homo sapiens, Harmonizome dataset Tahoe Therapeutics Tahoe 100M Perturbation Atlas

Dorzolamide (hydrochloride) perturbation in hTERT-HPNE cell line (Tahoe Therapeutics)

Set type: drug perturbation
Association: gene-drug perturbation associations by differential expression of gene following drug perturbation
Measurement: gene expression by RNA-seq

Increased expression (100):
STC1, MYH9, CD44, ATP13A3, ELL2, ARHGAP21, SOD2, INHBA, FAM13A, MAP4K4, SPAG9, NAMPT, VIM, PABPC1, PDE8A, SMAD3, HIF1A, ATP2B1, ERO1A, PLPP3, RNF145, SPTBN1, KLF7, FNDC3B, SETD5,
CDK17, COL4A1, SMOX, STAT3, NUP58, CHD1, RUNX1, TOP2A, KMT2E, NR3C1, COL5A3, PALM2AKAP2, TNPO1, PTPN12, NR4A3, YBX3, REV3L, ACBD3, PDE4D, MMAB, ANXA5, UBA6, COL4A2, AXL, CNOT2,
RAB6A, OSMR, TFG, CDC27, ACSL3, BHLHE40, COPA, PDGFRB, ETS1, LOXL2, WNT5A, MDM2, CENPF, TOP1, ETV3, SUCO, PIK3C2A, USP3, BCLAF1, SNX9, EEF1A1, SPRED1, SMC5, SLC6A6, UBR5,
MEIS1, CDK19, ADAM9, TUBB6, EPAS1, ANKRD28, PTBP3, AKAP13, WDR26, AMPD3, RASSF8, DSE, LCORL, RPL4, P4HA1, ANLN, PLAUR, SP3, CCNL1, SYAP1, APOLD1, NT5C2, RHOQ, KDM6A, CLTC

Decreased expression (100):
FN1, PRKG1, HSPA5, HMGA2, ADAMTS6, NALF1, HSP90B1, KCNMA1, PAPPA, ASPH, GBE1, ADAMTS12, TMSB10, COL6A3, AHNAK, CXCL8, VCL, ZSWIM6, MMP1, SEMA5A, INTS6, COL6A1, FBN1, FRMD4A, GLIS3,
CDH13, ITPR1, PRELID2, RPL37A, MAGI2, RAI14, NDRG1, ACTG1, ROBO2, TGFBI, PDE3A, NAV1, LPP, ADGRB3, ABI3BP, EFCAB13, DGKI, AKAP12, OXR1, GREM1, HERC4, NCKAP5, ZBTB20, SAMD4A, FTL,
SLC8A1, RPL26, DIAPH2, TRIO, TTC23L, SYNE1, HIVEP2, HLA-B, CANX, BNIP3L, SLIT2, HDAC9, DST, COL5A1, AFF3, RPL31, TPT1, PDLIM5, FRMPD4, ARHGAP22, COL6A2, ABL2, RPS6, HSP90AA1, RBMS3,
SAMD3, AEBP2, RPL34, SPDYA, CUX1, RPS3, NABP1, RAD51B, RPL12, IPO9, MYO1E, TTC3, CEMIP, SUPT3H, BRIP1, RPL23, RPS8, RACK1, ZBTB38, ERRFI1, TMEM165, ANKRD12, IMMP2L, SERPINE1, RPL9
